Gene list: AD-11-VE17_10uM
Species: Homo sapiens
Database: Harmonizome dataset NIBR DRUG-seq U2OS MoA Box Gene Expression Profiles
Description: Dose=10uM, (Z)-2-amino-4-methyl-5-phosphonopent-3-enoic acid, Kainate receptor antagonist targeting GRIK1, GRIK2, GRIK3, GRIK4, GRIK5 (Novartis, 22290157)
Link: https://pubchem.ncbi.nlm.nih.gov/compound/22290157
Set type: drug perturbation
Association: gene-drug perturbation associations by differential expression of gene following drug perturbation
Measurement: gene expression by RNA-seq

Increased expression (9):
RPL37A FBXW5 PSMB3 EIF4E2 UBC FAU GNA12 RPS7 BUD31

Decreased expression (11):
PPFIBP1, PKM, TMEM177, CYP26B1, ATP6V0C, THAP3, ATP5F1B, CCDC32, TANGO2, GPS1, ELAVL1
